# LJP005 HCC515 24H-GSK-1059615-10

Organism: Homo sapiens
Source: Enrichr library LINCS L1000 Chem Pert
Set type: genes differentially expressed after treatment with a drug or compound
Resource: https://clue.io/

Up-regulated or higher (32):
ADM, ATP11B, ATP6V1D, CHI3L1, CHN1, COL3A1, CRABP2, CXCL13, DEPP1, E2F2, EFHC1, EFHD1, GRB10, IGFBP2, IGKV1-5, KRT5, LAMP3, LGALS8, MEF2C, MKNK1, MMP9, RAD23B, SCGB1D2, SCGB2A2, SFN,
SFTPB, SPAG4, SPRY1, SRD5A1, TCF4, TYMP, UCHL1

Down-regulated or lower (40):
- ADD3 (adducin 3)
- ADI1 (acireductone dioxygenase 1)
- ALDH1A3 (aldehyde dehydrogenase 1 family member A3)
- ATP1B3 (ATPase Na+/K+ transporting subunit beta 3)
- BICC1 (BicC family RNA binding protein 1)
- BRCA1 (BRCA1 DNA repair associated)
- CALB1 (calbindin 1)
- CEACAM6 (CEA cell adhesion molecule 6)
- COL14A1 (collagen type XIV alpha 1 chain)
- CSRP1 (cysteine and glycine rich protein 1)
- CXCL12 (C-X-C motif chemokine ligand 12)
- CXCL3 (C-X-C motif chemokine ligand 3)
- CXCL8 (C-X-C motif chemokine ligand 8)
- CYP1B1 (cytochrome P450 family 1 subfamily B member 1)
- DTL (denticleless E3 ubiquitin protein ligase adapter)
- DYNLT3 (dynein light chain Tctex-type 3)
- EPCAM (epithelial cell adhesion molecule)
- FABP1 (fatty acid binding protein 1)
- FKBP14 (FKBP prolyl isomerase 14)
- FXYD2 (FXYD domain containing ion transport regulator 2)
- GCH1 (GTP cyclohydrolase 1)
- GMDS (GDP-mannose 4,6-dehydratase)
- H4C3 (H4 clustered histone 3)
- KCNJ16 (potassium inwardly rectifying channel subfamily J member 16)
- LPAR1 (lysophosphatidic acid receptor 1)
- MPC1 (mitochondrial pyruvate carrier 1)
- MT1M (metallothionein 1M)
- MT2A (metallothionein 2A)
- OAT (ornithine aminotransferase)
- OLFM4 (olfactomedin 4)
- PIK3R1 (phosphoinositide-3-kinase regulatory subunit 1)
- PLN (phospholamban)
- S100P (S100 calcium binding protein P)
- SERINC5 (serine incorporator 5)
- SLC26A2 (solute carrier family 26 member 2)
- SNAI2 (snail family transcriptional repressor 2)
- SORL1 (sortilin related receptor 1)
- TFDP1 (transcription factor Dp-1)
- TGFBR2 (transforming growth factor beta receptor 2)
- THBS1 (thrombospondin 1)
